Experiment: ZNF143 SIRNA MCF7 HUMAN GSE76453 RNASEQ DOWN
Species: Homo sapiens
Database: ChEA3 benchmark signatures
Content: genes that go down after a single transcription factor is knocked out, knocked down or overexpressed (GEO study)

Genes (233):
AARS1, ABCC5, ADAR, ADGRG6, AGR2, AJUBA, AKAP9, ALDH1A3, ALDOA, ANKRD50, ANLN, AP2M1, APP, ARHGAP12, ARHGAP35, ARHGAP5, ARID5B, ARL6IP1, ASPM, ATAD2, ATF7IP, ATMIN, ATP1A1, ATP1B1, ATP2A3,
ATP2B1, ATP9A, BAMBI, BCL9L, BLTP2, BMF, BRWD1, BUB1, CAB39, CABLES1, CAPNS1, CAPRIN1, CBX5, CCNB1, CCNG2, CCNI, CD24, CDC25B, CDYL2, CENPF, CFL1, CHD3, CLIP1, CLMN, CLTC,
CTDSP2, CTNNA1, CTNNB1, CTNND1, CYP1A1, CYP1B1, DDX6, DHCR24, DHTKD1, DHX9, DIAPH1, DSP, ECT2, EEF1A2, EEF2, EIF2AK2, EIF3C, EIF4G1, EIF4G2, ELF4, ENO1, EPAS1, EPB41L5, EPHA4, ERBB2,
ERBB3, ERMP1, ESPL1, ESR1, ESRP1, FANCD2, FANCI, FHIP2A, FOXM1, G6PD, GANAB, GAPDH, GATA3, GCNT1, GNAS, GRHL3, GTF2I, H1-0, H2AZ1, HDGF, HDLBP, HJURP, HMGB2, HNRNPL, HPS3,
HSP90AA1, HSP90AB1, HSPA8, IDH1, IL1R1, IQGAP1, KHNYN, KIAA0513, KIF14, KIF20A, KIF23, KIF4A, KITLG, KPNA2, KRT18, KRT8, KRT80, LMNB1, LMO7, LXN, MAL2, MCM4, MCM7, MISP, MKI67,
MRPL36, MT-ATP6, MT-CYB, MT-ND2, MT-ND3, MT-ND4L, MT-ND5, MTHFD1, MTMR4, MTRNR2L1, MTRNR2L12, MTRNR2L8, MTUS1, MYBL2, MYO1B, MYO6, N4BP3, NCAPD2, NCOA3, NFE2L2, NR3C1, NRAS, NRBP1, NRP1, NSD2,
NUCKS1, PABPC1, PARD6B, PBX1, PCBP2, PHACTR2, PIK3R3, PLK2, POGZ, POLR1G, PPIA, PPT1, PRC1, PRPF8, PRR11, PTBP1, PTPRJ, RAB27B, RACGAP1, RACK1, RAD21, RARG, REL, RPL12, RPL15,
RPL21, RPL28, RPL32, RPL36AL, RPL39, RPL41, RPLP0, RPN1, RPRD2, RPS15A, RPS27, RPS3, RPS6, RRM2, SCRN1, SH3BP4, SIPA1L2, SLC25A5, SLC44A2, SMAD3, SMARCD2, SMC1A, SMC4, SOX4, SP1,
SPTSSB, STMN1, SYDE2, TACC1, TBL1X, TCAF1, TGFB2, THBS1, TIMELESS, TMEM106C, TNRC6A, TOP2A, TP53INP1, TPI1, TPM3, TPX2, TRAFD1, TRIM28, TRIM37, TTC3, TUBA1B, TUBB2A, TUBB4B, TUFT1, UBA1,
VMP1, XPO7, XRCC5, YWHAQ, ZDHHC7, ZMYND8, ZNF217, ZWINT
